Organism: Homo sapiens
Source: Harmonizome dataset LINCS L1000 CMAP Signatures of Differentially Expressed Genes for Small Molecules
Set type: small molecule perturbation
Association: gene-small molecule associations by differential expression of gene following small molecule perturbation
Measurement: gene expression by L1000 assay

Increased expression (184):
1060P11.3 AAMDC ABHD3 ACO1 ACOT7 AGFG2 AGT AKAP12 AKR1B1 ALAD ALDOC ANOS1 AP3S1 ASAP3 ASNS ASS1 AVPI1 BBLN BNIP3L CALCOCO2 CALM1 CCND3 CD55 CDKN1A CDKN1C
CEACAM1 CEACAM5 CEMIP CHI3L2 CHN2 CKB CLDN10 CLIC5 CORO1A COTL1 CPD CRLF1 CTSA CYFIP2 DBI DGKA DHCR7 DHRS2 DNAJB1 DNAJB9 DNAJC6 DPYSL2 DRC9 DUSP5 EPAS1
EPHX1 ETHE1 EZR FABP5 FADS1 FAM117A FBLN5 FDFT1 FN1 FOXO4 FUCA1 GATA6 GLRX GOLGA7 GRK5 GRN GSN GSTA1 GSTA4 GSTP1 HADHB HDAC1 HECA HMGCS1 HMOX1
HPCAL1 HSD17B12 HSPA2 IDI1 IFI27 IFT57 IL32 IMPA2 INHBA INSIG1 ITGB2 ITM2C KCTD5 KLHL24 LCK LDLR LGALS4 LGMN LIPA LPIN1 LPXN LRCH4 LTA4H MAGEB2 MALL
MAP1LC3B MAPRE2 MARCHF3 MBNL2 MDH1 MGST3 MICAL2 MLF1 MSMO1 MT1X MVP MXRA7 NCAM1 NLRP2 NOSIP NPC1 NPC2 NT5E OAT OPTN OSBPL8 PAIP2B PAPSS2 PBXIP1 PCK1
PCSK5 PDE6D PDP1 PEG10 PEG3 PFKM PLA2G15 PLEKHB1 PNMA2 POR PRAF2 PRKCA PRSS3 PTGDS PTPN1 RAB11FIP1 RABAC1 RAD9A RAMP1 RGS2 RIDA ROGDI S100P SAT1 SCD
SCPEP1 SEPTIN6 SERPINB9 SERPINE2 SERPINI1 SGCE SKAP2 SKP1 SLC1A1 SLC31A2 SPAG9 SPTAN1 SST STAR STK17A STOM STX1A STXBP1 TAX1BP1 TBPL1 TGFA TIPARP TKTL1 TMEM41B TNFSF9
TRAK2 TSPAN7 TUBA4A TXNIP UCP2 VCAM1 VIM WDTC1 WIPI1

Decreased expression (125):
ADNP, MZT2A, CCND1, NOL11, KRT19, SLC39A8, KRT15, PATZ1, TCERG1, TBC1D9, SPRY2, PDZK1, OBSL1, SLC7A1, USP7, MLPH, NUP50, GPNMB, IGF1R, GPM6B, RRS1, SMAD3, KRT5, CTBP1, SENP6,
C6orf62, COL4A6, ATF1, HEY1, DST, NOL3, CELF2, KYNU, CKAP4, GABPB1, XBP1, PHIP, TACSTD2, ZHX2, THBS1, ERBB4, TPBG, MARCKS, PARP2, AUTS2, NUP62, FHL2, TUSC3, PDGFA, CD58,
NRIP1, ANP32B, MSMB, KCNK1, PCDH7, SNRPE, CCNA2, GALNT7, MPPED2, NSMAF, PLK1, AKAP8, POSTN, COBLL1, TBX2, MYC, GTSE1, TLCD3A, SPDEF, GUCY1A1, FOXA1, SPON2, FOXM1, QKI, CLIC2,
TFAP2A, MREG, TTC39A, GREB1, BEX1, ANP32A, SLC19A1, EREG, RCN1, SOX17, AZGP1, ZFP36L2, HNRNPAB, HMGB2, NBN, ESR1, KANK1, LMNB1, MECOM, ALDH3A1, DCLK1, MRPS2, PRR7, SERPINA1, FARP1,
GSAP, NIBAN1, MSL1, EPCAM, DKK1, ARID1A, TFF1, GATA3, NPY1R, IRS1, USP22, KPNB1, IRAK1, POLR3E, CA12, ZMIZ1, CDKN1B, ZNF512B, KRT14, ATF5, CXCL14, GLUL, SOX4, KEAP1, SUV39H1

Gene list: BRD-K13810148_-666_MCF7_6.0_h_10.0_um
